Epinephrine
Homo sapiens, Enrichr library LINCS L1000 Chem Pert Consensus Sigs

Set type: genes differentially expressed after treatment with a drug or compound
Resource: https://maayanlab.cloud/sigcom-lincs/#/Download

Up-regulated or higher (246):
PDLIM5, MAFB, DENND1B, LMO3, NQO2, NTAN1, AHNAK2, PLA2G4A, CENPB, AQP3, MYH11, A2M, GPNMB, AKR1B1, IFI35, CAMSAP2, PODXL, ANPEP, CD93, FXYD3, NMI, MX2, SLC16A5, SCGB2A1, ZNF512B,
PLAT, NEBL, CCT5, NOP56, PIR, CIB1, BHMT, BBOX1, OAS3, VEGFA, DDRGK1, MKKS, KRT18, PDZK1, MFAP3L, KCNJ15, NOTCH1, FXYD6, TYROBP, ZC2HC1A, DAPK1, THBS1, LY6E, KCNJ16, RSAD2,
DMD, NREP, WT1, IRAK1, RBMS1, MCM2, GPER1, LYPLA1, MRPL23, NFATC3, PPT1, CD14, TCIM, PLN, PSMD4, COL1A2, MSRB2, SNRPB, ARHGEF4, ARPC1B, TNNT1, ANK3, CDH2, GNG11, GBP1,
TRIB2, THBD, SLC38A1, HES1, TOR1A, SSBP2, NOL3, DPYSL3, BEX3, LRP2, NACC2, TLR2, PUDP, EFEMP2, GNAI1, CD163, OBSL1, LST1, COL3A1, GSTM3, MAGEA3, TOM1L1, CCR1, TRAPPC3, CLEC2B,
GRAMD1C, RBM34, CAST, FAM13A, PCNA, CDC25B, PAH, UBE2C, TNFAIP6, PRSS12, ACTA2, CARD10, RAI14, C2CD5, TYMP, CRABP1, HERC5, TNS1, ALOX5AP, LGALS3BP, SLC75A1, HERC6, PON2, KRT7, UCP2,
IFIT1, COXFA4L2, WNT5A, TBC1D9, NDRG1, SDC1, FASTKD3, HSD17B2, DIO1, ITGB2, DTYMK, AIF1, REG1A, SLC39A6, RIN2, BARD1, ISG15, NUP85, DPYD, FCGR2A, ACAA2, NRP1, ESRP2, SDC2, DNMT3A,
ST6GALNAC2, SSPN, GBA3, MME, FKBP1A, GTPBP8, ACKR3, MYLK, C5AR1, DDX60, BHLHE41, OAS1, MX1, PIGB, LAP3, MCM5, MAF, FZD2, LIMCH1, TREM1, SCO2, ARNT2, SLC37A4, CCL2, IFI16,
DCUN1D4, PYROXD1, CFI, AMIGO2, CLIC1, MTRR, MET, SCGB2A2, RHOBTB1, CRABP2, RGS4, GMFG, FBP1, TMEM45A, CXCL9, PRDX4, GUCY1A1, NIT2, SLC4A4, PLXNA1, BST2, PGGHG, LSM5, HOPX, RET,
PDLIM7, PBLD, TNFSF10, CLEC7A, POLR2I, TMEM106C, SPARC, ALOX5, RBP1, CDC42EP3, XAF1, EIF4E2, LY96, STON1, SLCO4C1, IFI6, IFI44L, ZNF32, ACOT9, TAGLN, SP100, NRIP1, IFIT3, PNMA2, SCGB1D2,
PARP8, CYP4B1, CXCL10, IFI44, ACTG2, FLT1, POSTN, ARAP3, ENPEP, TMX4, SLC25A13, LYPD1, GALNT6, MELK, SMC1A, MDK, ITGAE, CELSR2, PARP12, PLK1, DNPH1

Down-regulated or lower (244):
SELE CXCL8 OGN GPM6B VCAM1 SLC26A2 AKR1C1 PRKAG2 ATP6V0D1 S100A7 CEMIP DCBLD2 RPS4Y1 KPNA4 ANKRD12 ATP6V0C SIAH2 ATP2B1 AP2B1 CIAO3 SLC15A2 COL6A1 STK10 TSC22D1 SIRT3
KLK6 PENK ZNF277 NFKB2 CLU UBQLN2 CXCL5 ARHGAP12 GNPTAB KLK10 LBP EIF4A3 KLF6 EIF5A GADD45B KDELR3 GSN MEOX2 TJP2 CCR7 COL11A1 CTTN NPC2 RAB11FIP1 CDC42
SPSB3 APLP2 CKS2 TRH SPON1 FBLN1 KHDRBS3 AGR2 ADAMTS1 PSAP PEX3 ALDH2 BTG2 NMU DHDDS CCNG1 ZNF91 PIK3R3 DUSP14 YPEL5 SERPINB1 SRPX CYCS PTBP3 APOD
NUSAP1 EIF1B CHPT1 AGTPBP1 TXNIP PTGDS SSX1 PPP1R15A DHCR7 AZIN1 GADD45G TSPYL1 TSPYL2 RASSF1 ALDH1A1 PCCA HERPUD1 RNF11 FGF9 ROR1 EIF2AK3 GPR88 RNF103 TLE1 F13A1
ACKR1 NLRP2 SLC12A2 SELENOP MAP7 MYT1L MAGEB2 SERPINB9 MYO5C PGD CDC20 CD34 DCN TNIK DIABLO SERPINA3 MAP2K6 ZBTB18 CD200 TUBB2A RHOB AKR1C2 DNAJA3 NPC1 PPP2R5E
MTF2 CXCL1 PGC AGPAT5 JMJD1C IL1R2 SFRP4 ICAM1 RBP4 NPIPB3 CH25H GJA1 FGFR1 PLA2G2A DNAJB9 ITGA10 LEF1 TSPAN13 NID2 CAPZB TOB2 EIF1AY KDM5D TGFBR3 JUNB
IRF4 TOGARAM1 RAB40B BIK TNFAIP3 GNA13 KLHL24 DDX3Y EZR GHR MTCL1 PITRM1 RPS6KA4 CALB1 SFRP1 AP5M1 ATP5F1B GYPC ZSCAN18 LGALS4 ANKRD28 ALDOC ADRA2A PTPRG POLG2
EPAS1 MAPKAPK2 SESN1 FGA GNA11 E2F2 EAF2 GAD1 CDKN1A TGFBR2 TPD52 BMP4 NAT1 AGT RDH11 AQP1 CD69 SVEP1 DUSP5 CXCL6 MGST3 USP6NL ADD3 PIK3R1 RHCG
ATP1B3 GFPT2 USP9Y SOD2 IL18 PTGER4 DUSP10 DDOST FAM117A WDTC1 NOX1 LILRA4 NR2C1 DNAJB2 MYB SORL1 TM9SF3 COQ8A CD164 OSBPL10 FLI1 SFN CLDN1 ITIH2 CORO1C
FADS3 MFAP4 BUD23 GHITM TPST2 CLCA1 ENPP2 AKR1B10 TOB1 CARMIL1 SEMA3A FOSB WIPI1 CAVIN2 BCL2L14 CRIP1 SERPINE2 SH3GL3 PTCH1
